MARK4 knockdown 96h HCC515
Homo sapiens, Enrichr library L1000 Kinase and GPCR Perturbations

Set type: genes differentially expressed after knockdown, knockout, mutation or overexpression of the named gene
Resource: https://clue.io/

Up-regulated or higher (300):
ABCB11 ABCC9 ABHD18 ABL2 ACBD4 ACKR5 ADAMTSL4 ADRA1A AGBL3 AGXT AKAP11 AKAP5 ALDOAP2 AMOT ANKMY1 AP5Z1 APOC4 ARHGEF15 ARHGEF26 ASMT ATF7IP ATXN7L1 B3GNT4 B9D1 BAIAP2
BIN3-IT1 BTBD7 BTN1A1 CASR CATR1 CCDC181 CCDC186 CCDC25 CCDC30 CD5L CDC14A CDK5RAP1 CEP162 CETP CFAP43 CFAP44 CHRNA10 CHRNA2 CMKLR1 COPS6 COX4I1 CPEB3 CPLANE1 CT55 CUTC
CYLD CYP1A2 CYP2B6 CYP2U1 CYP3A43 CZIB DARS2 DCAF4 DCLK2 DDR1-DT DENND6B DEPDC1 DHODH DIDO1 DLX6 DNAI4 DNAI7 DNAJA4 DPY19L1P1 DRC3 DYM DZANK1 DZIP3 EFR3B ELL2
ENGASE EPHA1 ERC2-IT1 EVI5 EWSR1 EXOC3 EZH1 FAABTP FAM13C FAM186A FAM224A FAM76A FCN2 FDPS FETUB FGF16 FGF23 FHIP2B FMO4 FMO6P FOXL1 FOXN2 FRS3 FUT9 FXYD7
GCGR GFER GLYAT GNAO1 GPR85 GPT GRM8 GYS2 H1-6 H2BC14 HAAO HAO2 HEMK1 HMGB1 HMGN2 HOXA2 HOXA3 HOXA4 HTR1A HYDIN IKBKB IKZF4 IQCK JRK KIAA0408
KIAA1654 KIR3DX1 KLF12 KLKB1 KLRA1P KRTAP4-7 KSR1 L1CAM LARP7 LAS1L LCMT2 LENEP LINC01711 LOC100131298 LOC100134713 LOC100287590 LOC100294145 LOC441204 LOC647070 LPAL2 LPAR4 LRRC3 LRRC37A4P LYRM9 MADCAM1
MAP3K13 MASP1 MATR3 MBL1P METTL2B MIA2 MICOS10P1 MKRN7P MKS1 MMP20 MMP24 MPDZ MRPS11 MRTFA MSRA MTCL2 MTMR10 MTMR7 MTMR8 MYBPC3 MYCNOS N4BP2L2-IT2 NAG18 NDST2 NKX6-1
NOCT NOP14-AS1 NPHP1 NR1I2 NR1I3 NSUN7 NUDT7 NUFIP1 OCEL1 OCM2 OGA OPRL1 OR11A1 OR12D2 OR1A1 OR2B6 OSBPL10 OSBPL7 P2RY10 PADI1 PAX1 PCDHB13 PCDHGB5 PDE3A PHC3
PHF2 PIK3C2G PIN1P1 POLR1F PPP1R2 PRAMEF12 PRDM5 PSMA7 PTGER1 PXMP2 PZP RAD51B RAI14 RARB RAX RBKS RBL2 RBM26 RBM48 RELB REPS1 RHO RIPPLY3 RITA1 RNFT1
RPL10 RPL35A SAGE1 SARS1 SCN10A SCN11A SHMT1 SIRT5 SLC10A1 SLC22A2 SLC25A14 SLC25A30 SLC28A1 SLC39A8 SLC66A3 SLCO2B1 SNRNP35 SOX18 SP2 SPIDR SQSTM1 SSTR1 STAMBPL1 SUPT20H TAPBP
TAT TBC1D2B TCEA2 TCL6 TECTA TEKT2 THAP7 THNSL1 TJP3 TLX1 TMEM131L TMEM209 TMEM212 TMOD2 TMSB10 TRBV10-2 TRIM48 TRMT5 TTC31 TTLL1 TTLL5 TTPA UBE2D4 ULBP1 USH2A
USP34 USP53 VHL WDR25 WDR5B XYLB YTHDC1 ZC2HC1C ZC3H7B ZCWPW1 ZFP37 ZFP64 ZNF10 ZNF222 ZNF287 ZNF3 ZNF391 ZNF440 ZNF442 ZNF493 ZNF506 ZNF507 ZNF778 ZNF8 ZSCAN26

Down-regulated or lower (300):
GPR25, RPS23, KCNV2, GIP, EXOG, KRT84, ZZEF1, CDH20, CADM4, RPL30, ZSWIM1, ADAM30, GPR68, C2orf72, NEU2, ELK4, MRAS, MAPK8IP1, TOP3A, OR7C1, ITPK1, KLF17P1, MTX2, CDK13, IGLV6-57,
UBAP2L, GRIA4, RNPS1, PRRG2, NUMB, CPT2, OR7A10, SRF, DCHS2, TULP2, S1PR2, ALK, CHRNA4, IRGQ, TM9SF4, SP3P, AVP, PAX9, GDF15, DUSP9, MPIG6B, NR5A1, PLEKHH3, IRGC, HOXD13,
DLX4, ADAM22, TEX13A, CAPN10, PHLDB1, SIX5, PIP5K1B, GP5, EXT1, HEXA-AS1, STIM1, ZBTB7A, SYNGR4, MYH15, LRRC42, XCR1, CYLC2, GH2, SLC2A4, DLG4, CNGB3, PAX7, SLC11A1, JAK3, TMC7,
RPL32, CD22, GABRR1, IL36R, ECE2, HADHB, TTC22, PRPS1L1, PPARD, CCDC70, PCDH1, DNM1L, PIWIL1, B4GALT7, RPL9, OTUD7B, LLPH, HEYL, GPX5, SLC30A4, MED25, OLAH, MKRN3, SLC2A8, GPR37L1,
SLC49A3, NPY2R, MAST1, PML, PAX3, ATF7, GPR31, ACVR1B, ASB6, DDX28, TP53AIP1, SH3PXD2A, LRIT1, NUP214, AKAP4, MLN, RC3H2, MIR600HG, UTF1, MBD2, OVOL1, POM121L9P, RAB3A, GPR107, LFNG,
DLG2, TSSK1B, CYLC1, GIPR, SERPINB13, ASIC3, RPS15, KCNAB2, NACA2, SLC25A42, ADAMTS7, TRAPPC12, PGK2, PRM2, OSBP2, ZMYM4, CRX, GNAT1, GTF3C2, SMG6, LOC145678, RFX1, IPO13, MINDY2, HIC1,
KDM4C, TRIM46, GNPAT, BFSP2, GJA9, EML2, DIAPH3, TYRO3, PPP2R5A, DDB1, IL1RN, TFDP1, HCN4, SH3TC2, RGS12, GPR50, LOC100129648, TMEM59L, LARP4B, ATG4B, ZNF263, ETV3, PPFIA3, AKAP6, TNPO2,
PSG11, C1orf35, CD300C, ZBTB7B, LHX5, SAP130, MRPL13, FOXE3, SPN, MOS, SLC12A4, OXT, GSG1, GNRH2, PCDHA10, DKKL1, SPACA1, HMGCR, MIER2, CLEC16A, MINAR1, KCNAB3, TECPR2, MADD, GRIP1,
NFYC, OR7E24, NCAPH, TIMM17A, IGH, INHA, QPCTL, TPT1, SHB, GARNL3, RUNX1, DRD4, ACP1, RAD54L2, ADRA1D, LOC441601, TMEM151B, ZSCAN5A, CSF1, CRKL, RPS13, HOXB8, C13ORF41, CAMK4, PKP3,
SLC26A1, EPO, TBX4, R3HDM1, ASIC4, SNAPC3, RPS3A, DRD3, MLLT1, NFYA, LY6G6E, HCN2, IGHG1, BMP3, BRF1, RNF8, INSRR, NPHP4, NARS1, ZNF576, HTR3B, MYEF2, SAA3P, ING2, DOHH,
TOLLIP, CHRNA6, DYRK1B, UBE2O, CTNS, KDM4D, TBC1D22B, S1PR5, RBM34, RBMXL2, OPN1SW, RORB, TTLL4, OCLM, SHPK, P2RX6, LIM2, ABHD6, CNOT3, SLC12A3, LIMK1, FNDC8, C22orf46P, GPR135, MAST2,
TAB1, TRAF2, GK2, WASHC4, ACADVL, DHX34, BUB1B, BRSK2, CCDC134, PARP1, SNX1, GUCY2D, POLR2A, HAGH, HCRTR1, MAU2, SRPX2, SPTLC2, DGKQ, CYP19A1, ASIC2, MEG3, TCP10L3, ARFGEF2, POLDIP3
